Organism: Rattus norvegicus
Source: Enrichr library TG GATES 2020 (part 2 of 2)
Set type: genes differentially expressed in rat or human cells and tissues after a compound
Resource: https://toxico.nibiohn.go.jp/english/

Genes, continued:
Ppan, Tgfbi, Snx24, Birc2, Secisbp2l, Tmem256, Appbp2, Dhdds, Tamm41, E2f5, Tinf2, Arrdc3, Efna4, Eif2b1, Utp15, Lgalsl, Tlcd3a, Il1rap, Rrp7a, Eogt, Sanbr, Rbm10, Inhba, Mboat1, Ccnd1,
Elp5, Hpse, Slc2a5, Rab21, Nap1l2, Kpna6, Ppil3, Rprd1a, Cdh13, Ano7, Slc16a6, Acot1, Agps, Siral1, Rabep1, Utp23, Utp4, Plgrkt, Blzf1, Tbpl1, AMD2, Kif11, Pcgf5, Cfhr1, Dph3,
Rcbtb1, Extl1, Asah2, Ccl21, Acacb, Prkaca, Kazn, Csnk2a2, Ppcdc, Slc26a1, Rad18, Sepsecs, Acad8, Bdp1, Stab1, Pycr2, Cux1, Ppp2r5c, Gramd4, Cog1, Htatip2, Psmd6, Aptx, Basp1, Pcmtd1,
Sirt7, Serpinh1, Noa1, Extl2, Ube2d3, Cdk17, RPS4L, Ube2t, Bcl2l14, Nfkb2, Vtn, Nmt2, Eef1g, Ctnnb1, Bhmt2, Appl1, Mpeg1, Sirt5, Jmjd6, Hspb8, Bpgm, Clpx, Plk2, Cyp2d4, Wdr3,
Eif4e2, Thoc1, Mrps31, Abhd13, Sart1, Pold2, Stim2, Mrpl24, Qpct, Rida, Dohh, C1h19orf12, Trappc14, Nudt12, Pon3, Zfp518a, Elac2, Tmem88, Sync, Smarcad1, Timp1, Enpp4, Farsb, Apoa2, Cxhxorf38,
Kat14, Snx16, Grk5, Mgme1, Col18a1, Rae1, LOC102553883, Psmd13, Fahd1, Clba1, Cpsf7, Abcc5, Tmem176a, Nqo1, Ang, DENN2B, Mdfic, Tfr2, Ptprk, Slc19a2, Tomt, Nelfe, Prex1, Asb5, Melk,
Agxt2, Ctr9, Cyp2f4, Mtmr2, Nupr1, Fip1l1, Kctd14, Pmf1, Shprh, Sox7, Ttpal, Cdkl2, Tspan8, Tmed3, Mocs1, Etf1, Kifc3, Mthfd1l, Nr1i3, Kctd13, Cmya5, Gskip, Arrdc1, Ppp1r7, Homer3,
Ndst2, Znrf1, Snrnp27, Hdgfl2, LOC100909491, Dhx16, Cttnbp2nl, Fah, Cc2d1b, Rnf141, Cd22, Ccna2, Rem2, Pcolce, Rpl34, Rmc1, Rhob, Hmgn3, Rtn4, Papss2, Tlnrd1, Tmem54, Ddx1, LOC134484068, Cap1,
Pcgf6, Mtch2, Camta1, PRSS43, Clu, Myo1b, Polr1c, Timm8a1, Bola2, Celf5, Enpp5, Iqgap2, Nfix, DYNLT1A, Dhx30, Ift74, Armc9, Plin2, Nup43, Khnyn, Sfxn3, Golm1, Sh3yl1, Pdxdc1, Sfxn5,
Rhbdd3, Odc1, Flot1, Abcd3, Cdo1, Pigt, Fam151b, Vamp4, Psmg3, Serpine2, Fkbp7, Uba6, Thoc6, Selenom, Mybbp1a, Tmem79, Srrd, Cln3, Cgrrf1, Nfya, Ssu72, Dynlt2b, Rt1-ec2, Ppid, Nox4,
Cryl1, Otud7b, Fastkd2, Slc6a6, Msi2, Ak1, Pdlim1, Ddx27, Spsb4, Azgp1, Cdipt, Cryz, Uhrf2, Fdx2, Tc2n, Rhof, Wdr75, Dhodh, Lin7c, Sun1, Tomm5, Ezr, Cndp2, Tchp, Corin,
Ddx49, Fmo1, Mbd1, Pon1, Chpt1, Loxl1, Gphn, Nostrin, Cpq, Myo1c, Yju2b, Jmjd8, Slc66a3, Tbl1xr1, Slc22a3, Ubr2, Lrif1, Rxra, Snrpd3, Snrnp48, GM9833, Slc4a1ap, Cttn, Ccdc90b, Gpx7,
GM13377, Sgcb, Eed, Cct4, Ablim3, IQSCHFP, Orc2, Rnf25, Slc22a7, Reps1, Zmynd19, Zfp455l1, Tgfa, Nfib, Rell2, Usp19, Polr3g, Ift38, Itih2, Sigirr, Tnpo3, Rell1, Llph, Tsen54, Dph6,
Rnf151, Wapl, Eif2b2, Heatr5a, Cers6, Pbk, R3hdm1, Hebp1, Tnfrsf21, Elp1, Thap4, Macir, Chpf, Serpinf2, Pdlim7, Pacsin2, Efna5, Eif1-ps3, Pafah1b3, Ddx59, Cygb, Zbtb5, Cdc16, Ergic1, Ctps2,
Zfp444, Shank2, Rcbtb2, Cyp2a2, Ccar1, Camsap2, Scyl2, Tprn, Nfil3, Mrpl12, Adam6, Snx8, Lto1, Sult1c2a, Dab2, Map1lc3a, Xpnpep3, Ptges2, Tacc2, Wdr73, Sys1, Me3, Mcm3, Peli2, Fundc2,
Akap8l, Enox2, Hmgcr, Osgin2, Sestd1, Nme1, Mybl2, Cyp39a1, Sesn1, Snrpb, Acad11, Suclg2, Morc2, Ndufs7, C5h1orf210, Eif3l, Scn1b, Trim17, Dyrk3, Sh3bp5, Sdad1, Cfhr4, Pnn, Gart, Slc17a4,
Il2rg, Ccnb1, Eef1akmt2, Eif3d, Cdc27, Tmem260, Riok2, Lipc, Dctd, Vangl1, Emp1, Comtd1, Trmt6, Ppme1, Gstm4, Nipal2, Lgals3, LOC120102855, Afm, Tysnd1, Abtb3, Hspa14, Col1a1, Taf4b, Itga6,
Cd63, Qprt, L3mbtl2, Nipsnap1, Gabarapl1, Crym, Hsph1, GM50478, Stk24, Ywhah, B4galt5, Acsm2, Vps52, Tspan18, Elapor1, Ruvbl2, Haus4, Polr1a, Gdap2, Uox, F12, Fam216b, Slc25a28, Eprs1, Lpxn,
Abi1, Pgap4, Wdr12, Usp2, Psen2, Tmem138, Ptgr3, Cisd2, Dcun1d5, Aamdc, Inhbb, Albfm1, Capn2, Nek6, Zc3h15, Zdhhc9, Plaur, Ulk1, Pfn2, Cptp, Ap1s3, Alkbh1, Eif1ax, Crybg2, Ociad2,
Rnf144b, Rxrg, Asl, Opn3, Otud6b, C1S1, Gfus, Cks2, Dhrs7b, Btg3, Myl12a, Gpt, Akap10, Ankmy2, Nectin2, Trappc6a, Tmem131, Cyp17a1, Klhl36, Mpv17l2, Zc2hc1a, Lbhd2, Gpnmb, Arap2, Chaf1a,
Actn3, Hltf, Grb7, Ptprb, Ednrb, Cemip, Gss, Ctdsp1, Dnph1, Tmem183a, Armc6, Ddc, Acp1, Hacd2, Babam1, Ndrg1, Hip1, Nabp1, Aass, Plcb3, Pcsk6, Hbs1l, Aco2, Atp10a, Ric8a,
Mgat4b, Ttc27, Zranb2, Itpkb, Trak1, Cabcoco1, Nr3c2, Stau2, Mrpl22, Hibadh, Actr8, Zbtb20, Rnase1l2, Farp2, Abcb1a, Lyrm9, Slc22a23, Fxyd6, Sgms2, Rbis, Ttll7, Acot12, Smtnl2, Psmc4, Tardbp,
Steap1, Pabpc4, Slc35b2, C5h1orf159, Hamp, Prdx6-ps2, Nip7, Sub1, Zdhhc1, Bub3, Tm2d1, Trhde, Acadsb, Uxt, Cutc, Carmil1, Ripply1, Capn10, Ubfd1, Syncrip, Tagln2, Srp54a, Lrrc51, Map3k6, Ubtd2,
Zfp280d, Adam8, Tjp2, Sdsl, Cct3, Ibtk, Dram1, Igfbp3, Slc25a44, Kif16b, Ciao2b, Ftcd, Ppil1, Kank1, Bex3, Plpp2, Rps6ka3, Osgepl1, Acadm, Cxcl16, Cdk4, Tgm2, Zfand2a, Urm1, Brd10,
Zmat3, Top1, Rtp3, Rbpms, Omd, Masp2, Gamt, Ddx39a, Baat, Cops4, Brf2, Lysmd2, Dnajc10, Rtn4rl2, Haao, P2rx7, Hnrnph1, Strada, Pink1, Dnajc30, Kifap3, Tnfrsf9, Spaca9, Dkc1, Sfpq,
Nrbp2, Pabpc1, Sass6, Foxa1, Rmdn2, Bcap29, Lratd2, Wdr26, Ctsl, Acox2, Heatr4, Surf4, Oxct1, Fabp7, Cep19, Eif3m, Bok, Txnl4b, Thyn1, Tcaim, Rbms1, Gramd2b, Ubxn2a, Igsf5, Cops7b,
Abhd15, Prkar1a, Ephb6, Abca8a, Trmt2a, Ipp, Gpr75, Rbm5, Mlec, Ceacam1, Las1l, Lsm12, Utp25, Jarid2, Pdk4, TCPM1, Frat2, Gsap, Mfge8, Polb, Pde3b, Aldh1a1, Tac3, Ap2s1, Snrpa,
Msra, Fgf21, Ak4, Arhgef3, Ttc7a, Fads2, Slc4a4, Gck, Nherf2, Ywhag, Tbl1x, Rabggtb, Usp10, Pot1, Rangrf, Slc30a1, Apom, Ptgr1, Cacna1d, Mbnl2, Gstcd, Tiprl, Scarb2, Bhlhe40, Polr1f,
Ipo13, Acsm1, Mfhas1, Csrp1, Prmt2ip, Clec11a, LOC100912167, Tp53inp2, Ddx21, Polr1b, Rpa2, Pter, Tomm20, Klkb1, Ube2s, Cwc15, Abhd6, Dpysl2, Rcc2, Gstz1, Xrcc5, Serpina3n, Spcs1, Tmem163, Naa20, Fntb,
Hpcal1, Dennd1b, Rnf8, Abhd11, Serpina4, Slc25a12, Khk, Sri, Ethe1, Deptor, Rtkn, Tlcd1, Patl1, Efcab7, Nsun2, Btrc, C7h8orf33, Msl3, Ugt2b34l1, Spin2b, Pdp1, Gsk3b, Unc93b1, Smarcal1, Ipo5,
Dock5, Nutf2, Mrpl40, Desi1, Fastkd3, Ssr2, Htra1, Igll2, Cpox, Cdc123, Rack1, Slc35c1, Zfp697, Timcc, Psma6, Xtbd1, Wwc3, Cdv3, Serpina11, Cyb5b, Flad1, Tasor2, Rnf20, Slco2a1, B4galt6,
Hspbp1, Ctbp2, Ift25, Rab35, Ghrl, Cmc1, Dnaaf9, Mkrn1, Tslig2, Adgrg5, Rps5, Lmtk2, Ifit2, Meox2, Cct2, H19, Dpf2, Mfsd1, Cops3, Bex4, Plod2, Rbm26, Vars1, Ggct, Akr1c19,
Ccdc28b, Nat8, Sugt1, Eef1e1, Dhx32, Mpnd, Kat7, Crat, U2af1, Fzd4, Amhr2, Slc16a7, Coro2b, Sec63, Cpsf6, Smad5, Arhgef16, Sf3b1, Taf2, Mims1, Polr2e, Gucd1, Trim28, Cdc42ep2, Irgm2,
Tcirg1, Kif3a, Hypk, Mki67, Pecr, Atr, Kif3b, Plaa, Nefm, Dimt1, Arid5b, H3c1, Pes1, Tpgs2, Smagp, Abhd14b, Eif4ebp1, Cyp2a1, Acad10, Zswim7, Parvb, Ngrn, Ralgapa1, St3gal3, Tbl3,
Rrp9, Ccdc149, LOC100913005, Baiap2l1, Wdcp, Gjb1, Ctsc, Rps15a, Bspry, Spg7, Mta1, Dolk, Pa2g4, Sec16b, Slc25a3, Zc3h4, Hars1, Avpi1, Nop56, Hgh1, Nmt1, Pdia4, Poglut1, Stard13, Casp6,
Nfkbid, Cyb561a3, Akr1b7, Cnot11, Mesd, Naga, Ei24, LOC100912602, Wdr46, Mad2l1, Cstf2t, Ift57, Snupn, Cwc27, Cnpl, Rps16, Npdc1, Nrtn, Nudcd1, Xab2, Tmem106b, Tmx1, Prdm10, Nat10, Dpp6,
TMEM167, Man1a1, Ube2j2, Bmal1, Ppp1r15a, Cnn3, Tp53bp2, Ubqln4, Mre11, Agpat3, Lrba, Copg1, Tom1l2, Nrg1, Rps15, Phlda2, Npw, Lcat, Psmd12, LOC102552369, Dpcd, Nmd3, Ifnlr1, Cst6, Tpd52l1,
Prkcz, Rnf125, Nus1, Fam221b, Creb3l2, Phf7, Prcd, Adgrg2, Donson, Tpm3, Bltp1, Upb1, Tmco6, Kcnk5, Ccne2, Gpatch4, Riok3, Insig2, Slc22a15, Pcyt2, Mphosph10, Ptprj, Akr1b15, Rpl6, H1f10,
Tbrg4, Rars1, Serpind1, Wdr18, Eef1b2, Sfrp1, Anapc1, Inpp1, Nfyb, Slc43a1, Stk4, Siral2, Manba, Azin1, Slc48a1, Akr1c1, Snx6, Mrpl53, Kat2b, LOC102553917, Katna1, Homer1, Tm4sf4, Rfwd3, Pah,
Scaf11, Atf3, Prepl, Whr1, Prmt2, Rex1bd, Jph2, Gar1, Egr1, Spata6, Dlgap4, Dhx58, Trabd, Kif3c, ZNF428, Pkn1, Psmg4, Plin3, Sel1l, Adam10, Pop4, Vbp1, Adhfe1, Aplnr, Igfbp4,
Trappc13, Ift52, Pklr, Grwd1, Cobl, Cgref1, Oas1a, Yars2, Zbtb43, Egln3, Epha3, Tnfsf12, Emc6, Dnmt3b, Zfp870, Cyyr1, Zfp688, Mrpl35, Ggt1, Mup4l1, Slc22a5, Gnb1, Dcn, Tafa4, Ctnnbl1,
Ifi35, Smyd2, Cast, Pde12, Mims2, Nhej1, Arl16, Spata7, Rpl13a, Zfp710, Sptan1, Baz1a, Wnt4, Hpf1, Gins1, Zfp758, Fhip1b, Anxa7, Gpat4, Il20rb, Cgn, Rbks, Iars1, Nipsnap3b, Slco2b1,
Mad2l2, Tk1, Klf12, Cdt1, Inhbc, Slc27a5, Insl6, Crlf3, Eif6, Lrrc47, Abcc8, Col1a2, Amacr, Cenpw, Btbd10, Nol8, Mthfs, Suv39h2, Dennd1a, Bicdl1, Fkbp3, Spdl1, Ppl, Lrpap1, Morc4,
H6pd, Orc5, Mrpl19, Rhbdf2, Nde1, Bcs1l, Mtx3, Timm9, Frmpd4, Gatad2a, Ednra, Cep20, Rbm45, Cenpn, Ppp2cb, Slc41a3, Tmem184c, Nit2, Gnat2, Syne2, Ppp2r2a, Smg8, Cacul1, Pabpc1l2a, Fem1b,
Ccne1, Cidea, Tfrc, Dao, Aoc1, Bag1, Tmem87b, LOC102554026, Eif2s1, Il6r, Pcp4l1, Myadm, Tex10, Arl6ip1, Tyro3, Slc28a2, Bop1, Pmm2, Aig1, Cbx6, Lpin1, Plg, Gde1, Pm20d2, Arsb, Lsm3,
Aurkb, Trmt1l, Pold1, Coq8a, Bphl, Zfp445, Fabp12, Hspb1, Hgsnat, Stambp, Ppp2ca, Bckdk, Arhgap5, Cryab, Sh3gl3, Grtp1, Tstd3, Med30, Il33, Pop7, C8g, Acbd6, ALDR5, Irs3, Zwint,
Poc5, Trmt61a, Tspan33, METTL7A1, Mtch1, Rcn1, Pih1d2, Nup35, Xpo1, Tapbp, Slc1a4, Aadat, Mterf3, Cdadc1, Nars1, Phf5a, Mbd3l1, Il3ra, Rnf128, S100a6, Tsr1, Sik2, Tars3, Psat1, Zfp422,
Senp3, Smg5, Pfdn2, Akr1a1, Decr2, Srsf9, Utp3, Ttll1, Prmt7, Lrrfip1, Rpl22, Ccdc124, Vnn1, Pnrc2, Ikbip, Polg2, Crlf2, Szrd1, Polr3d, Lrp5, Sdc2, Gdf15, Tasp1, Rnf168, Tbl2,
Nbn, Klhdc8a, Aftph, Trmt10a, Ccdc93, Acads, Ssx2ip, Pxylp1, Gcgr, Arl6ip4, Fads3, Pno1, Sorl1, Ntmt1, Klhl9, Clec12a, Tfpt, Plxna2, Phf8, Sult1e1, Fbxl17l1, Rbms2, Iws1, Tspan3, Lect2,
Eif3g, Aebp2, Acp6, Prr5, Zcchc24, Gmfb, Rpf2, Chrd, Armc8, Odf2l, Echdc3, Sparcl1, Kif20a, Aldh5a1, Tpgs1, Slu7, Pgap2, Ms4a6a, Map7, C1galt1c1, Plscr1, Pawr, Rps11, Zng1a, Reep6,
Acbd4, Tma16, Lmf1, Zkscan1, C10h5orf15, Rnps1, Fmo4, Dhrs4, Fads1, C13h1orf115, Ndufaf7, Flvcr2, Akip1, Abi2, Mtx1, Arl6ip5, Trip10, Inhbe, Coil, Hdip1, Arhgef28, Tfcp2l1, Gpatch11, Fuca2, Cnnm3,
Ambp, Ccdc34, Tmem69, Arhgap1, Pdk1, Znhit6, Tmem37, Rasl11b, Gtpbp4, Tbc1d9, Smim14, Sil1, Socs5, Rplp0, Rragc, Vim, Adgrf5, Aspn, Fasn, Lrp2, Lamc1, Pnisr, Srxn1, Sctr, Nceh1,
Ints3, Cyp2d3, Zfp652, Ppp2r5a, Foxk2, Xdh, Gstm3, Smarca5, Npas2, Afg2a, Kin, Lancl1, Ucp2, Tmem87a, Josd2, Fitm2, Coq4, Mbip, Mmd, Rps3, Morn4, Fbxw17, Rbm39, Kat2a, Dsg2,
Mib2, Rfx7, Cbx5, Ica1, Thumpd3, Hsp90ab1, Kcnj15, Acsl5, Crebrf, LOC100911627, Bud31, Asf1a, Bace1, Rasa1, Pdcd10, Sult1c3, Inpp5k, Adk, Ampd3, Mrs2, Polr2m, Acbd3, Asrgl1, Pef1, Thrsp,
Pcid2, Mcur1, Tgm1, Stip1, Elp6, Idi1, Suox, Acly, Pbxip1, S1pr1, Itgb1, Snx10, Pradc1, Clasp1, Ift80, Yes1, Papola, Nme4, Recql5, C2cd2, Tubgcp2, Mgst3, Cd24, Mark2, Dhps,
Rpl19, Avpr1a, Cbx1, Mvd, C1qbp, Slc6a4, Nmnat1, Kiaa0319l, Psma4, Cdc37, Npffr2, Ndufv3, Grap, Zfyve19, Cyp2c13, Ctnna3, Cyb5r3, Scamp5, Zfp874b, Anxa5, Trim32, Spsb1, Naa16, Alyref, Umps,
B4galt3, Agtrap, PGAME1, Rbl1, Muc5ac, Gucy2c, Slc17a3, LOC102555451, Il15, Nudt16l1, Slc6a13, Gars1, Edf1, Mbl1, Ctse, Cct5, Pdcd11, Riox2, Ddhd1, Trip4, Skap2, Slc22a8, Svip, Clic1, Chlsn,
Kiaa0040, Mcrip2, Asgr1, Aimp2, Ddx52, Kif5b, Xpo4, Ptgis, Mrpl39, Serpinb6a, Shf, Dlg5, Klf4, Mapre1, Znhit3, Zfp703, Pitrm1, Coasy, Nop14, Ddx51, Ube2f, Hao1, Cops7a, Mid1ip1, Stx6,
Mtmr7, Hacd1, Bhlhe41, Pstk, Rpp38, Mta3, Ccnc, Dscc1, Cdk20, Gatc, Polr2g, Ube2g2, Actr6, Lepr, Cmip, Proser2, Cotl1, Tjap1, St6gal1, Acp5, Cnpy4, Prpf40a, LOC102549726, Spc24, Csad,
Timm8b, Gps1, Sort1, RNASET2A, Phyhd1, Fam174a, Nifk, Nxt2, Rnaseh2a, Edc4, Vldlr, Cldn14, Pi4kb, Itgb4, Ddost, Hat1, Asgr2, Fen1, Anapc2, Nsd3, Pld3, Gas6, Tax1bp1, Hspa4l, Pet100,
Ppp4r3a, Hsd17b4, Pros1, Rnls, Mthfd2l, Mapre3, Vps37a, Exog, P2ry2, Cyp8b1, Fggy, LOC100912002, Eif2a, Mtmr9, Rap1al, Cep41, Cnih4, Smim1, LOC501038, Ugt2b7, Sptlc2, Rasgef1b, Camkmt, Meis2, Rapgef4,
Myh10, Dusp22, Ccdc88c, Gnb1l, Xrcc6, Bcor, Pcsk9, Ube2j1, Cpped1, Nectin3, Ube4b, She, Pikfyve, Ints14, Nucb2, Cst3, Ell2, Plcb1, Kif22, Prune1, Creb3l1, Ttf2, Slc13a3, Uckl1, Fxyd2,
Rad23b, Aspa, Rap1gap, Otud1, Ube2m, Clybl, Nup88, Alg13, B2m, Ctsh, Cdc42ep5, Inppl1, Zmym1, Nfia, Nup42, Itga7, Pamr1, Ube2k, Slc30a6, Rpl27a, Oprk1, Tubb5, Cpsf3, Rab40b, LOC102556004,
Apmap, Spsb3, Cdc73, LOC102548374, LOC290071, Arpc1b, Tmem38b, Ralgps2, Pzp2, Ppm1b, Pald1, Ddr1, Wdr43, Aldh1a2, Tubg1, Nop9, Lhpp, Oxt, Zc3h8, Haus7, Snx18, Klf9, Mphosph6, Efhc2, Amn1,
Cab39, Mvb12a, Paqr8, Ints13, Nolc1, Nup93, Tubb4b, Swsap1, Mylk, Mettl3, Bzw2, Ddx18, Rai14, Atp6v1c1, LOC100911553, Helz2, Serpinb1a, Cdc42, Ska1, MFAP1B, Yrdc, Prkaa2, Mrps30, Zfyve1, Brd4,
Actg1, Atp2a2, Clec2d2l2, Pkib, Sult2b1, Hs2st1, Icoslg, Pnoc, Krabd3, Tbcel, Ndufa6, Cdk2ap2, Pus3, Cdk5, Acsl1, Ipmk, Nop16, Pfdn6, Arl6, G6pc3, Kctd9, Dsc2, Topbp1, Lrch1, Fam32a,
Ggh, Wasl, Ugt2b1, Usp54, Cep76, Il11ra1, Jchain, Ssb, Dusp10, Tp53rkb, Sesn3, U2surp, Il1a, Nopchap1, Brcc3-ps7, Map4k4, Srp19, Slirp, Fblim1, Cavin3, Ldhd, Rad50, Slc22a17, Ankrd40, Lsg1,
Abhd1, Fbxl4, Anapc5, Qrsl1, Znrf2, Actr1a, Glt8d1, C4bpb, Cflar, Jpt1, Edem2, Ccn2, Cdkn1a, Coro2a, Tmem43, N4bp2l1, Unc45a, Serpina3m, Bcat2, Dapk3, Fxr1, Setd5, Sft2d2, Agk, Slc38a7,
R3hdm2, Rpl14, Jun, Zfp612, Zfp410, Rab3d, Zfp664, Ccdc92, Snx7, Wfdc21, Arsa, Ttc5, Sat2, Krt19, Tcea3, Cyth2, Elovl1, Tnk2, LOC102547700, Syap1, Sppl2a, Mix23, Map3k4, Anp32b, Shroom1,
Socs2, Taf1d, Bak1, Rybp, Chd9, Parp9, Gtf3a, Flywch2, Krt87, C15h14orf93, Pdgfc, Ccl26, Larp1b, Cops5, Rtp4, Vezt, Mrps7, Pxdc1, Ndufaf5, Adi1, Tcp1, Alkbh7, Scrn2, Tcfl5, Ess2,
Carhsp1, Rabgap1l, LOC684841, Awat1, Psmd5, Rnf39, Etnk2, Hsdl2, Hdac1, Med19, Glrx2, Mplkip, Zfp202, Zfp622, Eva1a, Anapc16, Slc16a10, Exosc9, Akt1s1, Iqgap1, RGD1564480, Ppp2r1b, Mief1, Cdca8, Msrb2,
Rnd1, Tspyl1, Chmp2a, Strn4, Dll1, Ccdc85b, Rpl26l1, Dctn5, Immp2l, Rpl18, Slc35e3, Smc5, Orc6, Fsd1l, Srfbp1, Xylt2, Vwa8, Usp6nl, mt-Co1, Obp3, Srek1, Pxmp2, Cstf2, Cct7, Ltc4s,
Abcc2, Myo1d, Btg1, Zfp512, Idh2, Bckdha, Lpl, Tcf19, Cdc42ep1, Sox4, Igtp, Usp43, Atp2b2, Pik3c3, Shtn1, Mme, Adam2, Nubp2, Rpp40, Cdkn3, Dnajc2, SMS-PS, Smpdl3b, Aldoa, Lysmd4,
Jrk, Rbm42, Mmgt2, Stk17b, Ptgfrn, Pacrgl, Trim5, A2ml1, Prmt3, C18h18orf54, Lmnb1, Mettl16, Dlgap5, Pepd, Cyp2t1, Zfp691, Ankrd10, Lrrc42, Plcxd2, LOC100911806, Tmem147, Rbbp8

Gene set: 28d TAA
